Organism: Mus musculus
Source: Enrichr library RNAseq Automatic GEO Signatures Mouse
Set type: genes differentially expressed between conditions of a GEO RNA-seq study

Up-regulated or higher (250):
Cav1, Mrc2, Tns2, Ager, Wnt3a, Aqp1, P4ha3, H2-Aa, Nipa1, Pdgfb, Tspan8, Thbs3, Irx2, Gramd2a, Wdr91, Adamts10, Crlf1, Lpcat1, Cdkl5, Tlr5, Depp1, Tdg-ps2, Slc39a13, Cxcl16, Lims2,
Igfbp7, Wipf3, Papss2, Dipk2a, Nog, Nipal1, Itgb6, Prr5l, Ppp1r9a, Pdlim3, Trpv6, S100a14, Ppp1r15a, Ltbp2, Trim3, Slc1a5, Rapgef3, Mab21l4, Csf1r, Tgfb2, Arl4d, Entpd1, Snx22, Fgf18, Cyp4f39,
Rusc2, Cldn18, Pard6b, Gm29013, Ptpre, Adcy5, Hoga1, Adgrf5, Cpm, Inpp5b, Csgalnact2, Ssh1, Rasl11a, Flvcr2, Acoxl, Phactr1, Rgcc, Tulp1, Emp2, Myo1b, Kcne2, Samhd1, Foxf1, Entrep1, Pdgfa,
Ece1, Lrpap1, H2-DMb1, Ppfibp2, Pde7b, Tmem150a, Slc39a2, Rasgrf2, Il18r1, Stxbp1, Dapk2, Creb3l2, Slc44a2, Arhgef26, Rbpjl, Tcp11l2, Dram1, Arhgef38, Lamb2, Syt7, Ptprm, H2-Ab1, Mmp11, Rapgef4, Dlc1,
Slc1a1, Efna1, Tle2, Vasn, Myrf, Scarf2, Mfge8, Ehd2, Mmp23, H2-Q2, Atp13a4, Slc17a2, Fam89a, Greb1, Ca8, Wdr45, Rgs11, Elapor1, Tppp3, H2-Eb1, Cish, Cpeb4, Mlc1, Ust, St6galnac2,
Dnah11, Tgm2, Pik3c2g, Rap1gap, Rbms3, Ikzf4, Pdpn, Scnn1b, Npc1, Gfod1, Muc1, Selenop, Scnn1g, Vegfa, Napsa, Ndst1, Nherf2, Fosb, Spock2, Rnase4, Rtkn2, Pakap, Itga9, Cd74, Tmem88,
Aqp5, Itga3, Scd2, Ros1, Fndc3b, Tdg-ps, Man1c1, Cttnbp2nl, Egfr, Fam174b, Rflnb, Mical2, Dennd3, Arrb1, Itgb3, Epas1, Errfi1, Sorcs2, Pecam1, Pde8b, Slc4a5, Pitpnm3, Sema6d, Fgf1, Col4a3,
Cytl1, S1pr2, Trp53inp2, Hck, Ddc, Osbpl6, Sema3a, Rnf215, Galnt18, Tub, Apbb2, Adam19, Anpep, Mafk, Col4a4, Gprc5a, Abca1, Mindy2, Traf1, Lrtm2, Pdzd2, Cym, Pdzrn3, Dnajb4, Tns1,
Spink5, Klhl24, Ramp1, Rasl11b, Alb, Cttnbp2, Apbb1, Arhgef2, Ccpg1, Matn4, Dnal1, Ago4, Ric1, E130208F15Rik, Sema3b, Bex2, Prkag3, Pfkfb4, Kcnc3, Tmem243, Htra1, Gde1, Tmem37, Gnb4, Plekhd1,
Sh3tc1, Ppp1r16b, Grem2, Pcolce, Bmp1, Krtap17-1, Fstl3, Ltbp3, Fcgrt, Slc7a7, Esam, Clic5, Lrrc1, Plxna4, Retreg1, Slc39a4, Sh3rf3, Sort1, Bend7, Pmp22, Fabp5, Cbr2, Gsap, Tmod1, Pfkfb3

Down-regulated or lower (250):
Aaas Abcb1b Abtb3 Acsl1 Adam28 Aen Afap1l2 Ahcy Akap12 Anp32b Anxa1 Anxa7 Apoo-ps Aqp11 Areg Arhgap10 Arhgap32 Asf1b Atic Atp6v0e2 Aurkb B4galnt4 Bax Bcl2 Birc5
Bok Btn1a1 C1qbp C1qtnf1 Camk2d Capg Ccnb2 Ccnd1 Cd24a Cd59a Cdca3 Cdca7l Cdca8 Cdh13 Ceacam1 Clca3b Cldn6 Clic1 Cmtm7 Cnn3 Col14a1 Cotl1 Cryz Cyp26b1 Dclk2
Dctd Ddit4l Cit Dnph1 Dpysl3 Dsg2 Dut Dzip1 E2f8 Edn1 Eif3e Elovl6 Epcam Ereg Fam107b Fam3c Fbl Fkbp3 Flnb Flrt2 Fnbp1 Fndc4 Foxm1 Fst Fut1
Fxyd6 Gapdh Gar1 Garem1 Rgs16 Gm10046 Gm10171 Gm10359 Gm10406 Gm12671 Gm12928 Gm2956 Gm3667 Gm5345 Gm6061 Gm7334 Gm8203 Gm9531 Gm9923 Gmnn Gna14 Gng4 Gpc6 Grhl3 Grwd1
Gtse1 H1f10 H2az1 Hdac6 Hebp2 Hes6 Hmgn3 Hus1 Idh2 Ifitm3 Igf2bp1 Igsf9 Iqgap2 Itgb8 Itih6 Itpr2 Kcnk13 Kctd17 Kirrel3 Klhl29 Lad1 Lamtor3l Lgals3 Lig1 Litaf
Lpar1 Lpar6 Ly6a Mad2l1 Magi2 Mboat1 Mcm2 Mcm7 Me2 Mgat3 Mgat4a Mgat5 Mob3b Moxd1 Mpzl2 Mpzl3 Mrpl12 Mybl2 Nap1l2 Nat8f3 Nat8f7 Nfatc2 Nhp2 Nop16 Npas2
Nsmce1 Nsun2 Nucks1 Nudt19 Nudt4 Nup62cl Orc6 Osbpl3 Otud3 Pclaf Pcsk6 Pdk1 Pdlim1 Pfdn1 Pgap1 Phgdh Phlda3 Pla1a Pla2g4c Plch1 Plekha7 Plekhg3 Plk1 Plpp2 Pno1
Pparg Ppp1r14b Prrg4 Prss12 Psrc1 Pter Ptn Qsox1 Radx Ranbp1 Ranbp17 Rap2b Rasef Rassf9 Rbmxl1 Rcc2 Rgs6 Rrs1 Rundc3b Runx2 S100a1 S100a10 Sae1 Sap30 Selenoh
Septin11 Serpinb8 Sh3bgrl2 Sh3pxd2b Shmt1 Slc25a24 Slc2a12 Slc2a3 Slc38a1 Slc6a15 Slc7a2 Smo Snrpd3 Snrpe Sorcs1 Sox2 Sox21 Sox6 Spin2c Sptbn2 Srd5a1 Sulf2 Susd1 Syt12 Syt14
Sytl5 Tcaf2 Tdo2 Tedc1 Tiam1 Timm50 Tk1 Tkt Tmem109 Tmem132a Tmem54 Tmod2 Tnfrsf21 Tnip1 Tomm40 Tpbg Trpv3 Twist1 Ung Vangl1 Vars1 Vopp1 Wasf1 Ybx3 Zmat3

Gene list: Development Plasticity Alveolar Type GSE73861 1
Study: GSE73861
